Organism: Homo sapiens
Source: Enrichr library LINCS L1000 Chem Pert
Set type: genes differentially expressed after treatment with a drug or compound
Resource: https://clue.io/

Up-regulated or higher (119):
ZWILCH, DNAJC12, HTR5A, INF2, KCNK5, INVS, HMGA2, AVIL, PROS1, PKIG, MARS1, ARHGEF17, EPN2, CREB1, CCR1, DNMT3L, HACL2, HTRA1, CFH, APBB2, PTPRC, P2RY13, KATNA1, ABCC6, PLS1,
NEUROG3, ZFAND5, EZH1, AMDHD2, DCUN1D4, CBLL1, ZXDC, NPRL3, PROM1, ACKR4, CENPS, KRT19P2, BIRC3, NOX4, TMPRSS3, MNAT1, ACSF2, CCDC144A, TPI1, CYP2R1, TRAPPC6A, TBC1D1, DDIT4, ACSBG1, CLEC16A,
PACRG, CIB2, DGKE, DTX3, CEBPD, CTBP2, FSCN1, UBE2J1, IL17RC, EPS15, BRD3OS, PKP3, DEFB1, GABBR1, BAZ2A, ADCYAP1, PRKAG2, PAFAH1B1, PTPN2, GNAT1, SIRT3, ARFGAP2, FN1, ERG, ATF7IP,
AKR1C2, IRS4, EYA2, LAP3, NR4A3, C12orf43, GRM4, PRSS23, PUDP, PADI3, AAGAB, BABAM2, MOG, AASS, ZWINT, CFLAR, CCL11, NUP210, GAS1, HDAC1, DOCK2, CDK8, MPP3, ADH5, ME2,
PTPN13, IQCH, CTNNA1, DDB1, ETV2, ZC3H7B, CDC14A, HEXA, APOE, DOCK6, CD93, PAPOLB, ABCC8, SOS2, ARHGEF3, FZD9, FAM131B, CASP6, ZXDB

Down-regulated or lower (194):
ABHD2, ACRV1, ACTB, ACTR5, ADAMTS7, ADAMTS9, ADGRA2, ADGRB3, ADGRE3, ADI1, ADM, ADRB2, AEBP1, AKIRIN1, AKR1C1, AKT1, ALDH18A1, AMH, ANKHD1, ANKRD36BP2, ANXA2, AP1S1, APAF1, APRT, ARAP3,
ARHGAP26, ARL4A, ARMC8, ARPC2, ASB1, ASTN1, ATG3, ATN1, ATP2B2, ATP2C1, ATP5MJ, ATP5PF, ATP6V0A1, ATP8B2, ATP9A, AURKA, BABAM2, BNC2, BSPRY, BTN3A1, C19orf53, C2CD2, C6orf62, CABIN1, CALU,
CAMSAP1, CAPN2, CCNH, CCPG1, CD47, CD84, CDC42EP3, CDKL5, CDKN2D, CES3, CFLAR, CHIC2, CHKB, CHMP6, CIAO3, CLDN9, CLK4, CLPTM1, CNGB3, CNOT4, CNTLN, COA1, COBLL1, COL5A1, COLGALT2,
CRISP3, CRK, CRNN, CRYBB1, CTTN, CYP3A43, DAXX, DBN1, DCAKD, DEGS1, DENR, DLGAP1, DOP1A, DOT1L, DSP, DUSP3, DYNLT3, DZIP3, EED, EFCAB14, EGFR, ELAVL2, ELK1, ELK4, ELMO1,
ESRRA, FCAR, FERMT2, FGFR2, FN1, FOLH1, FUBP1, GABRG2, GABRR2, GALR3, GAS6, GFI1B, GK, GM2A, GNB3, GNPDA1, GPR107, GRID2, GRK3, GSK3A, GTF2H4, GTPBP4, GUCA2B, GUCY1A2, H2AC4,
H2AC6, HGF, HGFAC, HLA-DPA1, HLA-DRA, HMGCS1, HNRNPL, HSPA1A, IKBKE, IL1B, ITCH, JMJD6, KAT8, KIF14, LAGE3, LINC00652, LSR, MACF1, MYL9, NALF2, NPC1, NPEPL1, NQO2, NR4A2, NUMA1,
OPLAH, OXCT1, PIP4K2B, PLEKHH3, PLSCR4, PLXDC1, PLXNA1, PRKACA, PRKACB, PRX, PSME2, PSMG1, PTPRK, QTMAN, RBM6, REEP4, REEP5, RPA1, RPL39L, RREB1, RRP12, RXYLT1, SHB, SMNDC1, SNCA,
SPTAN1, STAT5B, STXBP1, SYPL1, TCEA2, TENT5A, TGFBR2, TIMM17B, TOR1A, UBE3B, WASF3, ZC2HC1C, ZMYM2, ZNF783, ZNF787, ZNF79, ZNHIT2, ZNHIT3, ZNHIT6

Gene list: CPC002 VCAP 24H-norgestrel-10.0
